K562 RESVERATROL 10NM 24H
Homo sapiens, Enrichr library Sciplex Drug Perturbation Signatures 2025

Set type: genes differentially expressed after treatment with a drug or compound
Resource: https://jaspar.elixir.no/

Up-regulated or higher (500):
AARS1, AATF, ABCC4, ABCC5, ABHD12, ABHD18, ABHD5, ACAP2, ACER3, ACTG1, ACTN4, ADAM10, ADAM17, ADNP, AFG2A, AGPAT1, AHCTF1, AK3, AK4, AKAP9, ANLN, APBA2, AQR, ARFGEF2, ARHGAP11A,
ARHGAP6, ARID3A, ARL15, ARPC5, ASCC2, ASXL1, ASXL2, ATAD5, ATG10, ATG12, ATP2A2, ATP6V0D1, ATRX, BABAM2, BAZ2A, BCAS3, BCR, BDP1, BICD1, BLTP2, BLTP3A, BMPR1A, BRWD1, CALN1, CALU,
CANX, CAPZB, CASS4, CCAR1, CCDC138, CCDC18, CCNT2, CCNY, CCZ1B, CD46, CDC14A, CDC27, CDC73, CDH12, CDK19, CDK5RAP2, CDKAL1, CELF1, CEMIP2, CFAP161, CFAP97, CHAF1A, CHCHD3, CHD1, CHD4,
CHD9, CHLSN, CLEC16A, CLIC1, CLINT1, CLTC, CLYBL, CMBL, CMIP, CNOT1, CNOT10, CNOT7, COCH, COG4, COG5, COMMD10, COP1, CPSF4, CREB1, CREB5, CRTC1, CTCFL, CXXC5, CYCS, DBF4,
DCAF7, DDX56, DEK, DENND1B, DHCR24, DHRS3, DIAPH1, DIDO1, DIP2A, DLGAP1, DMD, DMXL2, DNA2, DNAAF9, DNAJC11, DNAJC5, DNPEP, DPM1, DST, DTWD2, DYNC2I1, DYNLL1, EBPL, EEA1, EFR3A,
EIF2A, EIPR1, ELF2, EMC3, EOGT, EP300, EPS15, ESRRB, ETNK1, EXOC6, EZH2, EZR, FAM13A, FAM171A1, FAM178B, FAM20B, FAM78A, FANCA, FASN, FBXO11, FDFT1, FKBP5, FNBP4, FNDC3B, FTO,
GAB3, GABPB2, GBE1, GCC2, GCFC2, GCLC, GCN1, GDA, GEN1, GIPC1, GLB1, GLO1, GMDS, GMPR, GNA12, GOLGA2, GOLGB1, GRB10, GRB2, GSE1, GTF2F2, GTF2IRD1, GUSB, H2AZ2, H3-3B,
HBG1, HBG2, HEATR5B, HECTD4, HELZ, HIC2, HIPK2, HM13, HNRNPD, HNRNPM, HOMER2, HYCC1, IDI1, IGF2BP2, IGFBP5, ILKAP, IMMP2L, INSIG1, INVS, IP6K1, ITGB1, ITGB3BP, JAZF1, KANSL1, KCMF1,
KCNQ5, KDELR1, KDM1A, KEAP1, KEL, KHDC4, KIF15, KIF18B, KIF4A, KLF3, KNL1, LARP4B, LDHA, LIMA1, LNX1, LOC112694756, LPIN2, LRIG2, LSM8, LUC7L3, LYPLA1, LYPLAL1, MACO1, MAN2B1, MAP3K4,
MAP3K5, MAP7, MAPK1, MARCHF3, MARK4, MASTL, MBTD1, MCAM, MDK, MEA1, MECP2, MED15, MGST3, MICAL3, MKI67, MLLT1, MORC3, MPRIP, MRPS15, MRRF, MRTO4, MSH2, MSMO1, MTPN, MYT1,
N4BP2, NAA15, NASP, NCAM2, NDUFAB1, NECTIN2, NEK1, NEMF, NFIA, NIBAN2, NIPBL, NIPSNAP2, NOL10, NONO, NPC1, NPIPB4, NR3C1, NRP1, NSD2, NSMAF, NUMB, NUMBL, NUP155, NUP160, NUP210,
NUSAP1, OGA, OLA1, ORC3, ORC5, OSBPL9, P4HA1, PANK3, PAPOLA, PARD6B, PARP4, PBX3, PCBD2, PCCB, PCNT, PEAK1, PHF20, PHGDH, PHLPP1, PI4KA, PIGU, PKN3, PKP4, PLCB1, PLD3,
PLEC, PLK1, PLOD3, POM121, PPFIA1, PPIG, PPIL4, PPM1G, PPP1R12A, PPP1R7, PPP2R5A, PPP2R5E, PPP4R3B, PRAME, PRKCA, PRMT3, PSMA1, PSMA5, PSMD1, PSMD14, PSMD4, PSMD5, PTBP3, PTPN1, PTPN7,
PTRH2, PUM1, R3HDM1, R3HDM2, RAB27B, RAB3GAP1, RACK1, RAD18, RAD51B, RAP1A, RAPGEF1, RBBP6, RBL1, RBMX, RCOR1, RERE, RFC2, RFX2, RHD, RHOG, RICTOR, RIOK1, RIOK3, RNF168, RNF169,
ROBO2, RORA, RPF2, RPL11, RPL14, RPL18A, RPL19, RPL27, RPL29, RPL3, RPL32, RPL35, RPL5, RPS15, RPS6KA3, RPS8, RSBN1, RSL1D1, RSU1, RTN4IP1, SAP30BP, SCAF4, SCAF8, SCD, SCLT1,
SEC11A, SEL1L3, SENP6, SEPTIN7, SERP1, SGMS1, SHQ1, SIK2, SIRAL2, SLC10A7, SLC16A1, SLC23A1, SLC25A37, SLC2A3, SLC38A2, SLC39A7, SLC3A2, SLC43A1, SLC44A5, SLC7A11, SMAD3, SMARCA4, SMARCC1, SMARCC2, SMC4,
SMC5, SMG5, SMURF1, SMYD2, SND1, SNX14, SON, SPATS2L, SPDL1, SPTBN1, SQLE, SREK1IP1, SRRM2, SSBP2, STAM, STIL, STRIP2, STT3A, STX18, SUPT3H, SUZ12, SYMPK, TAC4, TACC3, TALDO1,
TAPBP, TBL1X, TBL1XR1, TCF12, TDRD3, TET3, TGFB1, THAP12, TLN1, TMEM135, TMOD1, TMOD3, TNFAIP8, TNRC6B, TOP2A, TOP6BL, TOPBP1, TPR, TRA2A, TRAK1, TRIM24, TRIM37, TRIM44, TRIT1, TRPM4,
TSEN2, TSPAN13, TUBB, TUSC3, TYW1B, UBC, UBE2D2, UBE2M, UBE2V2, UBE3C, UBL4A, UBN2, UBR4, UBXN7, UGCG, UGGT2, USO1, USP36, USP48, USP8, VOPP1, VPS13B, WAPL, WASL, WDR4,
WNK1, WT1, WWP2, XPO1, XPO6, YARS1, YES1, ZBTB7A, ZDHHC14, ZDHHC17, ZEB1, ZEB2, ZFAND3, ZFC3H1, ZFYVE16, ZHX3, ZMPSTE24, ZNF106, ZNF250, ZNF33A, ZNF518A, ZNF638, ZNF714, ZNF846, ZNF92

Down-regulated or lower (499):
MTFR1 AP2B1 PARP1 MAML2 SCARB1 CPEB4 RAB11FIP1 CLASP2 HOOK3 YWHAZ KIAA0319L GATA1 PCDHB16 KLHL20 BCAT2 MTMR12 MBOAT7 WWOX ZNF496 PTPRC MTDH AKIRIN1 TMED8 GPC5 RPS19
SESN1 CAPZA2 CUL5 N4BP2L2 RAB27A ZNF148 ANO6 TGFBR3 GPR137 TAOK1 USP15 FYCO1 MAN2A1 JUND EXOC4 EGFL7 NEB BCL2L1 FTL XRCC5 TULP4 UBXN2A TANK IFT56 AAK1
DSCAM STAG2 TRIM38 SCN9A AVL9 BCOR ZFYVE28 RSL24D1 NSMCE2 MKNK2 ABHD3 KDM3B RABGAP1L GOLPH3L XPO7 ANKRD13D PTEN TMEM108 EYA3 SLC25A13 TYW1 E2F3 TMEM131 DHX34 CLIC2
SSR1 PTPRS ZNF3 SEMA4B MYO1D BMP2K KAT6A CCND3 EIF3M ABI1 ANKIB1 MED13L PIAS1 ENOX2 KIF14 AZIN1 SNRPA TLK2 OGFOD3 SLC39A11 JARID2 BCAP29 NSD1 RBM6 MPC1
UPF2 ZNF146 RPLP1 SLC6A8 ARID1A NFAT5 CORO1C HYCC2 MOB1B GNPDA1 NAP1L1 CDC45 ABCA7 MAP4 ASH1L CEP85L PRKAR1B CCDC91 MTCL1 PCLAF GAB2 TRIM27 DNAJC9 KHDRBS1 QKI
ELOF1 SFTPA2 CNTNAP2 LARP1 PPIB SBNO1 ZCCHC8 TRPS1 SLC25A36 HSP90B1 SCAND3 CHCHD6 IGF2BP3 ATG7 TELO2 PPP2R5C RBM28 RPL12 PDE4DIP TBC1D9B GAPVD1 CHST12 MACF1 AP3D1 TRAM2
MESD TPM3 UQCC1 GAPDH RHBDD2 PDS5A DCAF1 SETD5 COLGALT2 LIN28B VCL ZBTB38 NAP1L4 KDM4B DIS3L2 PICALM TASOR2 SLC1A5 GABRG3 PRKDC ATP6V0A2 TMEM117 TMEM131L BRAF UBA6
ADGRB3 WWC2 SNX6 TPST2 CUX1 EIF2S2 DBT HBE1 ASPH HERC1 PPP2CB ZCCHC10 FAM117A DNM1L SETDB2 SLC2A13 RPS23 SEC31A ERCC8 MYO18B POLR1B PPM1E CHST11 ACBD3 GTF2E2
RPS2 ZNF644 TTC3 ZC3H7B COX6A1 BNIP3L KMT2C ANKRD13C FBXL20 MGAT5 LCORL SPTLC1 PSME4 ZNF124 ECPAS GATA2 P4HB ZNF83 DPP9 DCAF10 REST ZNF609 RPL22 SMYD3 OCIAD1
STX6 AGO3 OSBPL3 SLC25A21 YDJC RPL28 PIP4P2 MBNL1 ATP6V1A ARIH2 TRPC4AP PPP1R12B ASPM BUB1B USP34 KLHDC10 FRS2 TXN2 AGAP1 FARS2 CCSER2 DNAJC2 RAB10 SYNRG AUH
NARS2 FANCD2 RPS6KC1 CENPE SHPRH EP400 NIBAN1 UBA52 FDPS RNF216 NDUFB7 NDUFA10 TNIK RUSC2 MYO19 RBM10 MBD5 WAC KDM1B BICRAL FBXL19 TMC6 PABPC1 TRRAP TMED10
CLHC1 HUWE1 CHD6 HNRNPR PCDH9 PRKCB COXFA4 TBCE ARID4B PDLIM5 GNAQ TNFRSF10A WDPCP TWSG1 CDC42SE2 LAPTM4B GTPBP10 YAF2 SYNJ2 ZCCHC14 KPNB1 PIK3R4 CRTC3 TAOK3 DNAJC1
RALGAPA1 RPL27A TIMM23B PTPN12 GPBP1L1 CTNNA1 GNGT1 MDN1 CTDSPL2 CPEB1 UBE2R2 KMT2E CRADD TP53BP2 IKBKB TUFM UBAP1 LIN9 ERN1 FOXJ3 TIMM17A NDUFS8 SLC33A1 CFDP1 PDIA5
VDAC2 GEMIN5 NUCB1 MVD RAB28 ITCH SPC24 PGK1 NUCKS1 KHDC1 SPTBN2 CDC123 HSPD1 PDXK TMEM165 TRAPPC9 SPG11 GABPB1 SMC1A PPP6R3 TRIP4 IBTK FNDC3A RAB6A ANGPT1
HBS1L RPS5 PUS7L CRPPA LRRFIP2 AEBP2 RPS17 STRN3 HS3ST3A1 CACUL1 PROC YIPF6 SLC20A2 ILRUN PPA1 TOP2B HSP90AB1 CHCHD2 WDFY1 MUSK MRTFB PDIA6 NUDC PTPN11 FGD6
GFPT1 RHEB BCAT1 CENPP DGKD CSPP1 MRE11 BAZ1A RPL13A SP3 IWS1 FBXO42 DENND1A AFF1 ANXA7 EHBP1 MAP3K20 MSN JMJD1C TTC17 SMG6 GNAI3 INO80 FUBP3 CSNK1A1
LARP4 MEF2C CDC7 AP3B1 NDUFS4 ZNF721 FBXL13 TET1 CCDC88A RABGAP1 MYB FHIT WDR7 ATP5F1A MOSMO FNBP1 SF3A3 NBAS SEPTIN6 RANBP10 SAP130 KDM2A DNAAF5 ATXN2 SKIC3
VPS72 ZZZ3 OPA3 CEP152 SLC7A6 BAZ2B ZCCHC7 ITFG1 DOCK8 TMCC1 DDOST MKLN1 DROSHA MBNL2 TCF25 TRAPPC8 HDAC1 CTDSPL RNASE3 ST3GAL2 SPIDR GALNT10 MAST2 EML4 GK5
NDUFS1 GDNF ANTXR2 SLC35F5 FBXO28 SRPK2 UBE2K TAF1 MYO16 THEM4 PCYOX1 NACA HNRNPC THRAP3 SSR3 WRN PIK3CB ARHGAP11B RNF217 ZER1 PHC3 HDAC8 CNKSR3 RPS21 CDC42BPA
KIF13B GANAB CARM1 AIG1 ZMYM4 PTP4A2 DOCK9 QTMAN ABL1 TNRC18 TNKS SRRM1 RESF1 NPAT FBXW7 KRT8 APTX WDR59 SAMD4A SIL1 HNRNPA2B1 TP53BP1 EVL KIAA1958
